Organism: Mus musculus
Source: Enrichr library Microbe Perturbations from GEO
Set type: genes differentially expressed after infection
Resource: http://www.ncbi.nlm.nih.gov/geo/

Up-regulated or higher (314):
1200015M12Rik, 1200016E24RIK, Arln, Atp5mj, 3930401B19Rik, Ace, Acot13, Actb, Agpat3, Aldoa, Amn, Anxa4, Apoa1, Apoc2, Apoc3, Arl6ip1, Arpc1b, Atox1, Atp1a1, Atp5f1e, Atp5mc1, Atp5mf, Atp5mk, Atp6v0b, Atp6v0c,
Atp6v0e, Atp6v1f, Atp6v1g1, Atraid, AW112010, B2m, Bpnt1, Bsg, Calm1, Cap1, Capns1, Casp4, Casp8, Ccl20, Cd36, Ceacam1, Cideb, Ckmt1, Cldn4, Clec2h, Clic1, Cltc, Cmas, Cndp2, Coa3,
Commd4, Coro2a, Cox4i1, Cox6a1, Cox6c, Cox7a2, Cox7c, Cox8a, Coxfa4, Creb3l3, Crip1, Csnk2b, Cst3, Cst6, Cstb, Ctnnb1, Ctsa, Ctsb, Ctsd, Ctsh, Ctsl, Ctsz, Cxcl16, Cyb5a, Cyba,
Cyp3a13, Cystm1, D17H6S56E-5, Dad1, Dbi, Ddit3, Defa24, Dynlt1a, E430024C06RIK, Eef1a1, Eef2, Efhd2, Eif3k, Eif4a1, Eif6, Elf3, Elob, Enpep, Epcam, Eps8l3, Etfb, Fabp1, Fam162a, Fau, Fcgrt,
Fis1, Folr1, Fos, Fth1, Ftl1, Fuca1, Fuca2, Fuom, Tbrg1, Gabarap, Gabarapl2, Gapdh, Get3, Gip, Glb1, Glmp, Glrx, Gm10221, Gm10268, Gm10269, Gm12481, Gm12508, Rpl37rt, Gm4076, Gm5526,
Gm5805, Ncoa4-ps, Gpa33, Gpx2, Gpx3, Gpx4, Gstm5, Guca2a, Guca2b, H2-D1, Hba-a2, Hbb-b1, Hexa, H2ac23, Hkdc1, Ifi27l2b, Ifi30, Ifitm1, Ifitm2, Ifitm3, Ifngr1, Il1b, Klf5, Krt18, Krt19,
Krt20, Krt8, Kxd1, Lcn2, Ldha, Leap2, Lgals2, Lgals3, Lgals4, Lgals9, Lgmn, LOC100044627, LOC630855, Lsr, Ltbr, Ly6a, Lypd8, Mall, Mapk13, Meltf, Mgst3, Mif, Misp, Mmp13, Mrpl12,
Mrpl23, Mrpl27, Ms4a10, Mt1, Mt2, Mttp, Muc13, Muc17, Myl6, Naca, Ndrg1, Ndufa3, Ndufa6, Ndufa7, Ndufb7, Ndufc1, Neat1, Nedd8, Nfkbia, Nts, Oas1a, Ost4, Pdcd4, Pdcd6, Pdzk1ip1,
Pigr, Pla2g12b, Plac8, Plin2, Plscr1, Pmaip1, Polr2k, Ppia, Ppp1r14d, Prap1, Prr13, Psmb4, Psmb7, Ptgr1, Pycard, Rab30, Rars1, Rbp2, Reg2, Reg3b, Reg3g, Reg4, Renbp, Rhoc, Rnase4,
Rnasek, Rnf128, Rnf186, Rnh1, Rpl11, Rpl12, Rpl17-ps10, Rpl17-ps9, Rpl18, Rpl19, Rpl24, Rpl27, Rpl27a, Rpl28, Rpl34, Rpl35a, Rpl36al, Rpl37a, Rpl38, Rpl41, Rpl6, Rpl7a, Rpl8, Rplp0, Rplp1,
Rplp2, Rps10, Rps11, Rps15, Rps15a, Rps16-ps2, Rps24, Rps27rt, Rps28, Rps29, Rps3, Rps5, Rps9, S100a1, S100a10, Saa3, Sat1, Scand1, Sdcbp2, Sdf2, Sec13, Sec61g, Selenop, Serpinb1a, Serpinb6a,
Serpinb9b, Sgk1, Slc28a2, Slc5a1, Slfn2, Smagp, Socs3, Spink1, Spink4, Spint2, Spp2, Sptlc2, Sqstm1, Srgn, Ssna1, Ssu72, Tceal9, Tcn2, Tff3, Tgoln2, Tifa, Tm4sf20, Tm4sf4, Tm4sf5, Tmem37,
Tmem54, Tmsb10, Trappc2l, Tspan8, Txn1, Ubald2, Ugdh, Uqcr10, Uqcr11, Uqcrh, Uqcrq, Vamp8, Vps28, Chchd2l2

Down-regulated or lower (286):
Rab5if, 1810009J06Rik, Prss3b, Morf4l1-ps1, Abhd3, Acadm, Acat1, Acsl5, Acta2, Actg1, Actr2, Ada, Adamdec1, Adipor2, Afp, Ahsg, Alb, Aldh18a1, Aldh9a1, Aldob, Ambp, Amy2a4, Anapc5, Ap3s1, Apoa4,
Apob, Apoe, Apoh, Aqp8, Asah2, Atp5f1a, Atp5f1c, Atp5f1d, Atp5mc3, Bbox1, Bdh1, Bhmt, C1qbp, C78339, Calr, Capn15, Casp3, Casp6, Cat, Ccng2, Cd24a, Cdc50b, Cdhr5, Cdr2, Cel,
Cela1, Cela2a, Cela3b, Cfi, Cggbp1, Chchd2, Chgb, Chmp5, Clca1, Clps, Clptm1l, Clrn3, Cmpk1, Col3a1, Cpa1, Cpa2, Cpb1, Cps1, Crot, Cs, Csf1r, Ctnna1, Ctrb1, Ctrl, Cubn,
Cyc1, Cyp2c65, Cyp3a11, Cyp3a25, Dcn, Dgat1, Dgkz, Dmbt1, Dnaja1, Dnajb9, Dstn, Dynll1, Eif4h, Eno1b, Eppk1, Eps8l2, Ero1a, Fabp2, Fbp1, Fcgbp, Fga, Fgb, Fgg, Fh1, G6pc1,
Gc, Gdap2, Gdi2, Gjb2, Gm10335, Gm11702, Gm12191, Gm13430, Gm16374, Ubb-ps, GM19558, Gm6788, Gm7536, Gm8225, Gm8615, Got2, H19, H2-T23, Hadh, Hadhb, Hexb, Hmgcl, Hmgcs2, Hmgn2-ps1, Hnrnpab,
Hnrnpc, Hpx, Hsd17b11, Hsp90aa1, Hspa1b, Hspa5, Hspd1, Ifit1, Ifit2, Igfbp1, Impa1, Ins1, Ins2, Kdelr2, Klk1, Kng1, Lamp1, Lamtor3, Laptm4a, Lct, LOC100503055, LOC100503721, Manf, Mbnl1, Mdh1,
Mdh2, Meg3, Mertk, Mgst1, Mia2, Mogat2, Morf4l2, Mrfap1, Myo7b, Naga, Nckap1, Ndufb11, Ndufb8, Ndufc2, Nfe2l2, Nherf1, Nipa2, Nrep, Oat, Oaz1, P4hb, Pabpc1, Pacsin2, Papss1, Pdia4,
Pepd, Pgk1, Pgrmc2, Phyh, Picalm, Plagl1, Plbd1, Plekhb2, Plekhf1, Pls1, Pnliprp1, Pnliprp2, Ppa1, Ppargc1b, Ppm1b, Ppp2r1a, Prdx1, Prss1, Prss2, Prss3, Try5, Psma3, Ptma, Pzp2, RAB1,
Rab6a, Rbbp7, Rbp4, Rbx1, Reep6, Rnase1, Rnaset2a, Rpl10, Rpl10a, Rpl13a, Rpl23, Rpl3, Rpl31-ps12, Rpl39, Rpl5, Rpl7, Rpn1, Rps2, Rps3a1, Rps4x, Rps6-ps4, Rps7, Scp2, Sdha, Sec23a,
Sec24d, Sec31a, Sel1l3, Sema4g, Sephs2, Serpina1a, Serpina1c, Serpini2, Setd3, Shisa5, Slc25a15, Slc25a3, Slc27a2, Slc2a2, Slc34a2, Slc37a2, Slc37a4, Slc3a1, Slc3a2, Slc40a1, Slc46a3, Smcp, Snrnp27, Snx17, Snx3,
Sod1, Spcs2, Srebf1, St3gal1, St3gal5, Stard7, Sucla2, Sycn, Tcl1b3, Tdrp, Tfg, Tmbim6, Tmem51, Tmsb4x, Tmt1b, Tpd52, Tpm4, Tpt1, Tra2b, Trav9d-3, Trf, Ttr, Tuba1a, Tuba1b, Txndc5,
Txnip, Uqcrc2, Uqcrfs1, Vdac1, Vdac2, Vil1, Vps4b, Xist, Reg1, Zdhhc7, Zg16

Gene list: Shigella flexneri_mouse_intestinal tissues_GDS3392_microbe:41
Study: GDS3392
